Organism: Homo sapiens
Source: Enrichr library LINCS L1000 Chem Pert
Set type: genes differentially expressed after treatment with a drug or compound
Resource: https://clue.io/

Up-regulated or higher (48):
AAK1, AOAH, APEH, APOC4, ASAH1, ASGR2, ATP9B, BABAM2, BAHD1, BAZ2A, BRCA2, BTBD7, CCKBR, CHD7, CTRB2, CYP1A1, DDX19A, DDX52, DHRS12, DIAPH2-AS1, DMTN, EML3, EPS8, EXOC2, FAM234B,
FMO2, GNAI3, GPATCH8, HNRNPH2, HSPH1, KAT7, KDELR2, KHDRBS3, LOC100499177, MAU2, MELK, MKNK1, NPBWR2, PAGR1, PAN2, PLA2G15, PMP22, PNLIPRP2, PRY, RARB, ST3GAL6, STX1A, TIMM8A

Down-regulated or lower (64):
- INPP5D (inositol polyphosphate-5-phosphatase D)
- SLC29A1 (solute carrier family 29 member 1 (Augustine blood group))
- CUL9 (cullin 9)
- PRB1 (proline rich protein BstNI subfamily 1)
- NSUN6 (NOP2/Sun RNA methyltransferase 6)
- FBXO9 (F-box protein 9)
- DTNA (dystrobrevin alpha)
- ARFIP1 (ARF interacting protein 1)
- PDIA5 (protein disulfide isomerase family A member 5)
- PLXDC1 (plexin domain containing 1)
- SMC3 (structural maintenance of chromosomes 3)
- RASGRF1 (Ras protein specific guanine nucleotide releasing factor 1)
- SPINK2 (serine peptidase inhibitor Kazal type 2)
- SRPK3 (SRSF protein kinase 3)
- KALRN (kalirin RhoGEF kinase)
- PUM2 (pumilio RNA binding family member 2)
- SHTN1 (shootin 1)
- SLC3A2 (solute carrier family 3 member 2)
- MECP2 (methyl-CpG binding protein 2)
- API5 (apoptosis inhibitor 5)
- RIMS2 (regulating synaptic membrane exocytosis 2)
- SNAPC3 (small nuclear RNA activating complex polypeptide 3)
- PODXL (podocalyxin like)
- KCNMA1 (potassium calcium-activated channel subfamily M alpha 1)
- HAVCR1 (hepatitis A virus cellular receptor 1)
- CMAS (cytidine monophosphate N-acetylneuraminic acid synthetase)
- PLSCR2 (phospholipid scramblase 2)
- NR3C1 (nuclear receptor subfamily 3 group C member 1)
- TRPM3 (transient receptor potential cation channel subfamily M member 3)
- SPPL2B (signal peptide peptidase like 2B)
- SLC30A10 (solute carrier family 30 member 10)
- POLB (DNA polymerase beta)
- IFT81 (intraflagellar transport 81)
- ZNF329 (zinc finger protein 329)
- BAHCC1 (BAH domain and coiled-coil containing 1)
- COPS7B (COP9 signalosome subunit 7B)
- PPP1R14B (protein phosphatase 1 regulatory inhibitor subunit 14B)
- RFPL2 (ret finger protein like 2)
- RNASEH2A (ribonuclease H2 subunit A)
- ITIH4 (inter-alpha-trypsin inhibitor heavy chain 4)
- MARS1 (methionyl-tRNA synthetase 1)
- PODNL1 (podocan like 1)
- EHBP1 (EH domain binding protein 1)
- SLC38A6 (solute carrier family 38 member 6)
- SSTR3 (somatostatin receptor 3)
- IMPDH1 (inosine monophosphate dehydrogenase 1)
- LEPR (leptin receptor)
- PLXNA1 (plexin A1)
- SQLE (squalene epoxidase)
- AP1S1 (adaptor related protein complex 1 subunit sigma 1)
- SLC22A1 (solute carrier family 22 member 1)
- NQO2 (N-ribosyldihydronicotinamide:quinone dehydrogenase 2)
- ITCH (itchy E3 ubiquitin protein ligase)
- RAB11FIP2 (RAB11 family interacting protein 2)
- GJB3 (gap junction protein beta 3)
- IL27RA (interleukin 27 receptor subunit alpha)
- PRDM5 (PR/SET domain 5)
- BAMBI (BMP and activin membrane bound inhibitor)
- LSM14A (LSM14A mRNA processing body assembly factor)
- LHCGR (luteinizing hormone/choriogonadotropin receptor)
- LPCAT4 (lysophosphatidylcholine acyltransferase 4)
- CST6 (cystatin E/M)
- PIH1D1 (PIH1 domain containing 1)
- EXT1 (exostosin glycosyltransferase 1)

Gene set: CPC013 HCC515 6H-BRD-K96167523-10.0
